CPC014 PC3 24H-s1014-10.0
Homo sapiens, Enrichr library LINCS L1000 Chem Pert

Set type: genes differentially expressed after treatment with a drug or compound
Resource: https://clue.io/

Up-regulated or higher (35):
- ABL1 (ABL proto-oncogene 1, non-receptor tyrosine kinase)
- ADCY9 (adenylate cyclase 9)
- AK2 (adenylate kinase 2)
- ANAPC5 (anaphase promoting complex subunit 5)
- ARHGAP28 (Rho GTPase activating protein 28)
- ARID4B (AT-rich interaction domain 4B)
- ATIC (5-aminoimidazole-4-carboxamide ribonucleotide formyltransferase/IMP cyclohydrolase)
- BCL6 (BCL6 transcription repressor)
- BEX4 (brain expressed X-linked 4)
- C1QA (complement C1q A chain)
- CA12 (carbonic anhydrase 12)
- CACYBP (calcyclin binding protein)
- CBFA2T2 (CBFA2/RUNX1 partner transcriptional co-repressor 2)
- CCND2 (cyclin D2)
- CLCN7 (Cl-/H+ antiporter 7)
- DCAF11 (DDB1 and CUL4 associated factor 11)
- DLGAP4 (DLG associated protein 4)
- DPYSL3 (dihydropyrimidinase like 3)
- EHD2 (EH domain containing 2)
- EI24 (EI24 autophagy associated transmembrane protein)
- GHR (growth hormone receptor)
- GMNN (geminin DNA replication inhibitor)
- GRK6 (G protein-coupled receptor kinase 6)
- HTR5A (5-hydroxytryptamine receptor 5A)
- IGF1R (insulin like growth factor 1 receptor)
- LMO4 (LIM domain only 4)
- LONP2 (lon peptidase 2, peroxisomal)
- MARS1 (methionyl-tRNA synthetase 1)
- NOTCH1 (notch receptor 1)
- ODR4 (odr-4 GPCR localization factor homolog)
- P4HA2 (prolyl 4-hydroxylase subunit alpha 2)
- POLR2B (RNA polymerase II subunit B)
- PPP2R5D (protein phosphatase 2 regulatory subunit B'delta)
- SIRT3 (sirtuin 3)
- ZC3H7B (zinc finger CCCH-type containing 7B)

Down-regulated or lower (17):
AKT1 AQP1 ATG3 BTC CACNB1 CAPRIN2 CBLB EED EIF4E2 EIF4EBP1 GATA3 GNL3L HSF1 KAZN KXD1 NCK2 RFC2
